Organism: Homo sapiens
Source: DSigDB
Evidence: expression signature from Connectivity Map microarrays

Down in HL60 cells (16):
ZNF395 PLIN2 BNIP3 CD69 KDM3A NDRG1 CXCR4 SLC2A3 BNIP3L PTGS2 RGS1 CCNE2 ADM CD300A JUN RGS13

Down in MCF7 cells (2):
RCC1 AP1S1

Up in MCF7 cells (21):
- ASNS (asparagine synthetase (glutamine-hydrolyzing))
- ATF3 (activating transcription factor 3)
- CD55 (CD55 molecule (Cromer blood group))
- CHAC1 (ChaC glutathione specific gamma-glutamylcyclotransferase 1)
- DDIT3 (DNA damage inducible transcript 3)
- DDIT4 (DNA damage inducible transcript 4)
- DNAJB9 (DnaJ heat shock protein family (Hsp40) member B9)
- GDF15 (growth differentiation factor 15)
- HERPUD1 (homocysteine inducible ER protein with ubiquitin like domain 1)
- INHBE (inhibin subunit beta E)
- LZTFL1 (leucine zipper transcription factor like 1)
- MAFF (MAF bZIP transcription factor F)
- PMAIP1 (phorbol-12-myristate-13-acetate-induced protein 1)
- RNASE4 (ribonuclease A family member 4)
- SEC24D (SEC24 homolog D, COPII component)
- SLC1A4 (solute carrier family 1 member 4)
- SLC7A11 (solute carrier family 7 member 11)
- TES (testin LIM domain protein)
- TRIM2 (tripartite motif containing 2)
- VEGFA (vascular endothelial growth factor A)
- WIPI1 (WD repeat domain, phosphoinositide interacting 1)

Up in PC3 cells (92):
ALAS1, AMIGO2, ASNS, ATF3, CD55, CDKN1A, CEBPB, CEBPG, CRYAB, CTH, CXCL2, CXCL3, CXCL8, DDIT3, DDIT4, DNAJB1, DNAJB9, DNAJC3, DUSP1, FGF2, FICD, GADD45A, GEM, H2AC7, H2BC10,
H2BC4, H2BC6, H2BC7, H2BC8, H3C1, H3C10, H3C11, H3C12, H3C2, H3C3, H3C4, H3C6, H3C7, H3C8, H4C1, H4C11, H4C12, H4C13, H4C14, H4C15, H4C16, H4C2, H4C3, H4C4, H4C5,
H4C6, H4C8, H4C9, HERPUD1, HMOX1, HSPA1A, HSPA1B, HSPA5, HSPA6, HSPH1, IL33R, IL6, JUN, KLF6, KRT34, LOC100653049, MIR22, MIR22HG, MT1X, NCALD, NFIL3, NIBAN1, PMAIP1, PPP1R15A, PTGS2,
PTX3, RGS4, RND3, SDF2L1, SEL1L, SLC30A1, SLC3A2, SNAPC1, SQSTM1, STC2, THBD, TMEM50B, TNFAIP3, TRIB3, TUFT1, ZBTB10, ZNF165

Compound: clotrimazole
